# thioridazine-422

Organism: Homo sapiens
Source: Harmonizome dataset CMAP Signatures of Differentially Expressed Genes for Small Molecules
Set type: small molecule perturbation
Association: gene-small molecule associations by differential expression of gene following small molecule perturbation
Measurement: gene expression by microarray

Increased expression (100):
OBSL1 USF2 CD164 SCD5 OSBPL11 TAP2 CAMK2G SLC38A3 ASXL1 E2F1 RIC8B LUZP4 CHRM4 LEMD3 KLHL25 UMPS AGBL5 HSF2 SPN PPAN UBL3 TAOK2 APOC1 FLJ11292 STX1A
KCNJ14 VAV1 EPX PRPH2 CHKB GGA2 EEF1D SYNRG TNPO3 HLA-G TLE1 HTR4 MOSPD2 WASL ENC1 PLA2G12A RTL10 VEGFB SLC28A2 MFAP2 SCYL3 SLC29A1 DET1 CDK5RAP2 GNA11
SLC8A1 CNOT8 KDM6B FOLR1 PITPNM1 UBE4B WAS MVK TBL1X NPEPL1 ALDH1L1 DENND3 EGR3 IL6ST CD82 LPP RPS2 ZNF638 DST HPS1 CNTN1 GPA33 DRD5 NCKIPSD PKD1
CYP2D6 FOXO1 RETREG2 PCOTH HSD17B3 ZC3H13 DSTYK TMPRSS5 MED14 C12orf43 PSG9 GREB1L CHD3 POT1 RNF126 DAPP1 RHOH VRK3 SLC22A7 DXO UBQLN4 ZZEF1 RANBP2 AQP3 MPPE1

Decreased expression (97):
- ENAH (ENAH actin regulator)
- GMEB1 (glucocorticoid modulatory element binding protein 1)
- GPR137B (G protein-coupled receptor 137B)
- NPPA (natriuretic peptide A)
- OR1F1 (olfactory receptor family 1 subfamily F member 1)
- MINDY3 (MINDY lysine 48 deubiquitinase 3)
- DNASE1L2 (deoxyribonuclease 1 like 2)
- NRSN2 (neurensin 2)
- USP29 (ubiquitin specific peptidase 29)
- MED23 (mediator complex subunit 23)
- YEATS2 (YEATS domain containing 2)
- CRYAA (crystallin alpha A)
- KRTAP1-1 (keratin associated protein 1-1)
- SCNM1 (sodium channel modifier 1)
- SMUG1 (single-strand-selective monofunctional uracil-DNA glycosylase 1)
- PWP2 (PWP2 small subunit processome component)
- STIMATE (STIM activating enhancer)
- TRAPPC12 (trafficking protein particle complex subunit 12)
- BCL7B (BAF chromatin remodeling complex subunit BCL7B)
- PHACTR4 (phosphatase and actin regulator 4)
- ITGAV (integrin subunit alpha V)
- H2AC13 (H2A clustered histone 13)
- FGF6 (fibroblast growth factor 6)
- R3HDM2 (R3H domain containing 2)
- ASIC4 (acid sensing ion channel subunit family member 4)
- PHKG1 (phosphorylase kinase catalytic subunit gamma 1)
- PFAS (phosphoribosylformylglycinamidine synthase)
- GSTM5 (glutathione S-transferase mu 5)
- CTNNBIP1 (catenin beta interacting protein 1)
- RORC (RAR related orphan receptor C)
- IGKV1D-13 (immunoglobulin kappa variable 1D-13)
- BICRA (BRD4 interacting chromatin remodeling complex associated protein)
- DUSP9 (dual specificity phosphatase 9)
- VPS9D1 (VPS9 domain containing 1)
- TM4SF5 (transmembrane 4 L six family member 5)
- PCDHB3 (protocadherin beta 3)
- AMDHD2 (amidohydrolase domain containing 2)
- CYP2C19 (cytochrome P450 family 2 subfamily C member 19)
- YIPF1 (Yip1 domain family member 1)
- P2RX1 (purinergic receptor P2X 1)
- RBP1 (retinol binding protein 1)
- CHAC1 (ChaC glutathione specific gamma-glutamylcyclotransferase 1)
- SIGLEC15 (sialic acid binding Ig like lectin 15)
- RNF185 (ring finger protein 185)
- ZNF536 (zinc finger protein 536)
- ZNF816 (zinc finger protein 816)
- POLD1 (DNA polymerase delta 1, catalytic subunit)
- JOSD1 (Josephin domain containing 1)
- SH3GL1 (SH3 domain containing GRB2 like 1, endophilin A2)
- ERN2 (endoplasmic reticulum to nucleus signaling 2)
- ST6GALNAC2 (ST6 N-acetylgalactosaminide alpha-2,6-sialyltransferase 2)
- TMEM187 (transmembrane protein 187)
- LCP1 (lymphocyte cytosolic protein 1)
- GMDS (GDP-mannose 4,6-dehydratase)
- WDR13 (WD repeat domain 13)
- DHRS7B (dehydrogenase/reductase 7B)
- CUTC (cutC copper transporter)
- LIAS (lipoic acid synthetase)
- ANO10 (anoctamin 10)
- MEGF6 (multiple EGF like domains 6)
- CSN2 (casein beta)
- ST3GAL1 (ST3 beta-galactoside alpha-2,3-sialyltransferase 1)
- CLEC1A (C-type lectin domain family 1 member A)
- JAM2 (junctional adhesion molecule 2)
- RPE (ribulose-5-phosphate-3-epimerase)
- PIK3C2B (phosphatidylinositol-4-phosphate 3-kinase catalytic subunit type 2 beta)
- AQP8 (aquaporin 8)
- TMPRSS6 (transmembrane serine protease 6)
- AFF4 (ALF transcription elongation factor 4)
- SLCO2A1 (solute carrier organic anion transporter family member 2A1)
- CD1A (CD1a molecule)
- FLNC (filamin C)
- CEACAM4 (CEA cell adhesion molecule 4)
- MAST3 (microtubule associated serine/threonine kinase 3)
- KCNMB3 (potassium calcium-activated channel subfamily M regulatory beta subunit 3)
- OR10H3 (olfactory receptor family 10 subfamily H member 3)
- LINC01558 (long intergenic non-protein coding RNA 1558)
- POU5F1B (POU class 5 homeobox 1B)
- IL15RA (interleukin 15 receptor subunit alpha)
- NEUROG1 (neurogenin 1)
- CCNL2 (cyclin L2)
- PEX12 (peroxisomal biogenesis factor 12)
- WDR19 (WD repeat domain 19)
- NXPH3 (neurexophilin 3)
- PAX1 (paired box 1)
- PRAME (PRAME nuclear receptor transcriptional regulator)
- TANC2 (tetratricopeptide repeat, ankyrin repeat and coiled-coil containing 2)
- INPP5E (inositol polyphosphate-5-phosphatase E)
- GPRIN2 (G protein regulated inducer of neurite outgrowth 2)
- MACO1 (macoilin 1)
- CNPY3 (canopy FGF signaling regulator 3)
- ING3 (inhibitor of growth family member 3)
- IRF9 (interferon regulatory factor 9)
- CES3 (carboxylesterase 3)
- PCSK7 (proprotein convertase subtilisin/kexin type 7)
- MTHFSD (methenyltetrahydrofolate synthetase domain containing)
- PCP4 (Purkinje cell protein 4)
